Organism: Homo sapiens
Source: Enrichr library Old CMAP
Set type: genes differentially expressed after treatment with a drug or compound
Resource: http://www.broadinstitute.org/cmap/

Up-regulated or higher (100):
- JHY (junctional cadherin complex regulator)
- OSBPL1A (oxysterol binding protein like 1A)
- SIK2 (salt inducible kinase 2)
- OASL (2'-5'-oligoadenylate synthetase like)
- CEBPB (CCAAT enhancer binding protein beta)
- KLF4 (KLF transcription factor 4)
- YTHDC1 (YTH N6-methyladenosine RNA binding protein C1)
- HDAC4 (histone deacetylase 4)
- HOXA4 (homeobox A4)
- SYNJ2 (synaptojanin 2)
- KDM6A (lysine demethylase 6A)
- EGR1 (early growth response 1)
- KLF5 (KLF transcription factor 5)
- SMG1 (SMG1 nonsense mediated mRNA decay associated PI3K related kinase)
- INHBE (inhibin subunit beta E)
- PLK4 (polo like kinase 4)
- TRIO (trio Rho guanine nucleotide exchange factor)
- VEGFA (vascular endothelial growth factor A)
- JUN (Jun proto-oncogene, AP-1 transcription factor subunit)
- STAT1 (signal transducer and activator of transcription 1)
- SMNDC1 (survival motor neuron domain containing 1)
- ZNF350 (zinc finger protein 350)
- BTN2A1 (butyrophilin subfamily 2 member A1)
- MKNK2 (MAPK interacting serine/threonine kinase 2)
- CNOT4 (CCR4-NOT transcription complex subunit 4)
- AK1 (adenylate kinase 1)
- STAM2 (signal transducing adaptor molecule 2)
- NFIL3 (nuclear factor, interleukin 3 regulated)
- FOXO1 (forkhead box O1)
- EDEM3 (ER degradation enhancing alpha-mannosidase like protein 3)
- ATF3 (activating transcription factor 3)
- DNAJB9 (DnaJ heat shock protein family (Hsp40) member B9)
- SOCS1 (suppressor of cytokine signaling 1)
- PIK3R1 (phosphoinositide-3-kinase regulatory subunit 1)
- PIBF1 (progesterone immunomodulatory binding factor 1)
- DLX2 (distal-less homeobox 2)
- TOB2 (transducer of ERBB2, 2)
- DDIT4 (DNA damage inducible transcript 4)
- SCAPER (S-phase cyclin A associated protein in the ER)
- YIPF6 (Yip1 domain family member 6)
- H2AJ (H2A.J histone)
- CHAC1 (ChaC glutathione specific gamma-glutamylcyclotransferase 1)
- FRMD4B (FERM domain containing 4B)
- MAFF (MAF bZIP transcription factor F)
- CD55 (CD55 molecule (Cromer blood group))
- TRIM21 (tripartite motif containing 21)
- ZNF304 (zinc finger protein 304)
- APOL2 (apolipoprotein L2)
- CLCN7 (Cl-/H+ antiporter 7)
- PMAIP1 (phorbol-12-myristate-13-acetate-induced protein 1)
- HERC5 (HECT and RLD domain containing E3 ubiquitin protein ligase 5)
- KRIT1 (KRIT1 ankyrin repeat containing)
- STC1 (stanniocalcin 1)
- CCL5 (C-C motif chemokine ligand 5)
- ZBTB3 (zinc finger and BTB domain containing 3)
- IFIH1 (interferon induced with helicase C domain 1)
- PSPH (phosphoserine phosphatase)
- NXPE3 (neurexophilin and PC-esterase domain family member 3)
- TAP1 (transporter 1, ATP binding cassette subfamily B member)
- SLC7A11 (solute carrier family 7 member 11)
- IFIT3 (interferon induced protein with tetratricopeptide repeats 3)
- DDIT3 (DNA damage inducible transcript 3)
- TCF7 (transcription factor 7)
- ZBTB10 (zinc finger and BTB domain containing 10)
- EIF1AY (eukaryotic translation initiation factor 1A Y-linked)
- DOCK9 (dedicator of cytokinesis 9)
- ASPH (aspartate beta-hydroxylase)
- MBNL2 (muscleblind like splicing regulator 2)
- CDC27 (cell division cycle 27)
- IRF1 (interferon regulatory factor 1)
- AIRIM (AFG2 interacting ribosome maturation factor)
- DDX60 (DExD/H-box helicase 60)
- TGIF1 (TGFB induced factor homeobox 1)
- IFIT2 (interferon induced protein with tetratricopeptide repeats 2)
- OAS1 (2'-5'-oligoadenylate synthetase 1)
- ETS2 (ETS proto-oncogene 2, transcription factor)
- SEC63 (SEC63 protein translocation regulator)
- IFIT5 (interferon induced protein with tetratricopeptide repeats 5)
- MORC3 (MORC family CW-type zinc finger 3)
- KDM6B (lysine demethylase 6B)
- XYLB (xylulokinase)
- SP110 (SP110 nuclear body protein)
- PAPOLG (poly(A) polymerase gamma)
- EGR3 (early growth response 3)
- DTNA (dystrobrevin alpha)
- KDM5A (lysine demethylase 5A)
- PMS2P3 (PMS1 homolog 2, mismatch repair system component pseudogene 3)
- SAYSD1 (SAYSVFN motif domain containing 1)
- ARID3B (AT-rich interaction domain 3B)
- ZBTB43 (zinc finger and BTB domain containing 43)
- GADD45G (growth arrest and DNA damage inducible gamma)
- IRF9 (interferon regulatory factor 9)
- SAT1 (spermidine/spermine N1-acetyltransferase 1)
- RIGI (RNA sensor RIG-I)
- IFIT1 (interferon induced protein with tetratricopeptide repeats 1)
- PARP12 (poly(ADP-ribose) polymerase family member 12)
- LOC100289563
- CLGN (calmegin)
- PLSCR1 (phospholipid scramblase 1)
- ANXA1 (annexin A1)

Down-regulated or lower (100):
MRNIP, CLDN9, SUV39H1, SURF2, KCTD20, RNF31, SLC61A1, XPNPEP3, PTDSS2, MRPL23, MDK, MXD3, SLC25A28, INPPL1, SELENOT, AMDHD2, QTRT1, LINC00339, PLPP2, MPG, S100A6, GRINA, PLD3, TOMM22, EIF2S3,
ZFYVE21, PCSK1N, NHEJ1, TRAPPC2L, ZNHIT2, BTBD2, TMED1, MIF, SLC2A8, MBTPS2, IMP3, TRAPPC14, NPM3, ID1, RETSAT, FSD1, CTSD, RAB17, CUEDC1, METRN, ADAM15, SH3BGRL3, CLDN7, SDF2L1, MYH9,
TMEM230, LRP5, TSPO, CRYL1, STK16, RRP9, DRAP1, SLC35H1, CCN5, FBXL15, CLDN4, LYPLA2P1, POLD4, PROCR, SLC39A1, DHRS11, LOC51152, MRPL12, KMT5A, APRT, BCAS4, USP5, KDELR1, SSNA1, PPP2R1A,
SLC27A3, HRAS, GNA13, CSNK2B, DDT, KLHL26, HAGH, UBE2S, RRP1, GMIP, AUP1, PPDPF, TSPAN1, LOXL1, CLIC3, MRPL28, CYBA, NUTF2, ZNF593, CLN6, FDXR, LRFN4, SERPINH1, TRAPPC6A, SMG9

Set: benfluorex-5327
